Organism: Homo sapiens
Source: Enrichr library RNAseq Automatic GEO Signatures Human
Set type: genes differentially expressed between conditions of a GEO RNA-seq study

Up-regulated or higher (250):
TNFSF13B, WSB1, LAMP3, TIFA, MYLIP, C1GALT1, OASL, GIMAP4, PARP9, NEXN, PARP14, C3AR1, CGAS, OAS1, TMEM255A, SPATS2L, SAMSN1, TFEC, MX2, OAS2, TRIP4, MAP2K6, WDFY1, GBP3, APOBEC3A,
KIAA1958, PMAIP1, BCL2A1, MARCKS, BRCA2, CD2AP, SLC17A5, H4C8, LYRM1, SRBD1, SLU7, TRMT1L, MT2A, SH3GLB1, TMEM123, DRC8, JAK2, IFI44L, CCDC71L, CTSL, PLAC8, PDCD1LG2, CARD6, RIGI, RP11-477J21.2,
PGAP1, SAT1, ARLN, H2BC21, DNAJC13, TRIM22, ABCA1, STAT1, KPNB1, PHF11, IFI27, CASP1, DDX60L, CASP10, STX17, MTHFD2, TNFSF10, SLFN12, PLSCR2, RGL1, CSGALNACT2, CD300E, LYSMD2, ERP44, TANK,
RP4-641G12.3, TRIM56, SAMD9L, ZNF684, TMEM260, FRMD3, USP18, AIM2, USP25, ANXA3, MASTL, TMEM62, PLSCR1, NSMAF, IFI6, FCER1G, VTA1, SLC25A30, LMO2, LGALS8, CASP4, GLRX, IFIH1, ZCCHC2, CNIH4,
GYG1, TNFAIP6, BLZF1, HERC6, IL1RN, GBP1, TRIM5, TMEM268, TASL, UBE2J1, MAFB, RAB1A, CIRSR, TRIM6, BRD7, ADM, CASP5, CCR1, CARD17P, FMNL2, DDX60, SPART, DTX3L, TRIM38, TMEM60,
LACC1, RAB39A, NUB1, ELF1, SP110, EVI2B, RSAD2, CASP1P2, IFI16, AKIRIN2, GALM, SAMD4A, ANXA10, NCOA7, SPTLC2, IFIT3, TRIM34, CCRL2, GPD2, PFKFB3, AZI2, PHACTR2, GALNT3, TRIM69, TENT5A,
C3orf38, LILRA6, FBXL5, ZDHHC4P1, NBN, DIAPH2, CXCR2P1, SFT2D1, NAIP, NFIL3, PNPT1, TOR1B, RTP4, ATP8B4, MEF2A, PIK3AP1, ZNF350, KLF6, NMI, MX1, PARP11, EIF2AK2, SHFL, GBP4, C4orf33,
HESX1, IDH1, MTF1, UBE2L6, NT5C3A, SPATA13, AC007899.3, HERC5, TLR7, ATP6V1H, OAS3, H2BC5, MS4A4A, CCDC146, TDRD7, EFCAB12, APOL6, ZBP1, PTP4A1, LAP3, LY96, SPG11, KCTD14, CXCL10, KDM1B,
XAF1, EVI2A, CMPK2, GBP1P1, CD274, ZNF438, CPEB3, IFIT1, CLEC2B, MSR1, PIWIL4, CD164, CARD16, N4BP1, KLHL6, PATL1, ACOT9, LMNB1, RAP2C, SP100, PRKAG2, EPSTI1, ADPRH, HINT3, MIER1,
RAB10, ACO1, ACSL3, GCH1, SPPL2A, MYL12A, NAT8, ANKRD22, IFIT5, DHX58, RAB33B, PARP12, IFIT2, SAMD9, IFI44, CMC2, RIN2, GNG5, EPB41L3, SCARB2, DYNLT1, MYOF, RRAGC, CHMP5, NASP

Down-regulated or lower (250):
PCMTD2, MRPS27, DENND11, AMIGO1, FOCAD, RPLP2, RPS23, SLC35B4, RPL38, DPH5, CAMK1D, RPS13, FITM2, RPS25, RNF43, COCH, BACH2, USP34, PRKCA, NLRC3, DYNC2H1, RFX3, REV1, RPS3A, RPSA,
SLC4A7, KAT6B, RPL23, ESYT2, NOG, LRRC75A, CYBRD1, PABPC4, DYRK2, EIF4B, GGTA1P, RPGRIP1, CCNY, RPL5, PEBP1, CEP85L, RPS29, ABLIM1, RPL19, USP13, ZBTB44, ACAD11, DOCK9, RPL14, RUBCNL,
MLH3, CERK, MFHAS1, PRKAR2A, RPL15, RP11-57K17.1, EEF1B2, DPP4, ZNF658B, RP11-1023L17.1, FOXP1, EIF3L, RASGRF2, RPL17, ZNF831, GZMK, RPL4, NT5DC1, ZMAT3, SLC39A10, RPL7, KLHL36, ADNP, PLCB1, TOMM7,
RASGRP1, ABCB1, UXT, CYFIP2, ABCD2, NUDT3, CDR2, BRI3BP, PIAS2, CASK, EIF4EBP2, RPL6, SPRING1, EIF3E, CYP2R1, ZNF248, LRBA, SLC25A3, TBL1XR1, ICA1L, TRERF1, CRTAP, RPS6KA5, OXNAD1, INPP4B,
EIF3F, NUP133, PRORP, RPS6, HECTD1, VSIG1, ADGRE4P, ZNF540, TRABD2A, RPLP0, LRIG1, SGK1, ZNF398, SCAI, RPL27A, RFLNB, ATOSA, GAN, SIAH1, SFXN1, NRCAM, CD1C, RPL10A, LONP2, KCNQ5,
RPS7, FOXO1, EEF1A1P6, ANAPC1, MYO9A, YLPM1, UGT2B11, KLF12, FUT8, ACADSB, TRBC2, LDHB, MTERF2, EFHC2, RPS3, RNF144A, SLC16A10, RPL22, KLRB1, RPS15A, DDHD2, LRPPRC, SLC38A1, RNF125, GPR183,
RPS8, ITGA6, SLC7A6, NUDT5, KBTBD11, MAP3K4, ANGPT1, GRAMD1C, ADAMTS5, IL5RA, ARHGEF6, PCYOX1, PITPNC1, NFATC3, RPS4X, CD28, H2AZ2, CCDC141, ZNF84, FAM168B, WDR7, RPL35A, XYLT1, NUBPL, SRPK2,
OGT, RPS20, BACE2, CD96, TMEM168, AKT3, SDR42E1, SDC2, ELP1, POLR2B, THEMIS, TRMO, RBM3, RPL24, RAPGEF6, PDE3B, RBL2, RPL13A, TC2N, RPL30, SRSF8, ATRN, ABCC5, RTN1, CACNA2D3,
BCL11B, LDLRAD4, RPS21, ANKH, KLHDC2, NELL2, ERP27, RMND5A, RPS27A, PID1, ZNF10, KPNA1, ATM, NACA, EPHA4, SEPTIN11, ZNF544, ADK, SUN1, PRKDC, PATJ, AGL, CD40LG, RPL27, ADAM28,
RPL3, TOP2B, PAIP2B, FAM117B, CASS4, RPL23A, POLR1E, GLCCI1, SCFD2, PIGX, SRSF6, ZNF439, ZBTB14, MPRIP, TARS3, SH3YL1, RPL37, IPO5, PABPC1, RCAN3, RPS18, EEF1A1, USP24, TTC3, RPS17

Set: Pediatric Cases Natural Chikungunya GSE99992 1
Study: GSE99992
